# Preclinical dystrophies retinal inherited major, PMC6888000 (Table2)

Organism: Homo sapiens
Source: Enrichr library Table Mining of CRISPR Studies
Set type: hits from tables of published CRISPR screens

Genes (10):
- RPE65 (retinoid isomerohydrolase RPE65)
- RS1 (retinoschisin 1)
- MERTK (MER proto-oncogene, tyrosine kinase)
- RPGR (retinitis pigmentosa GTPase regulator)
- PDE6B (phosphodiesterase 6B)
- CNGA3 (cyclic nucleotide gated channel subunit alpha 3)
- MYO7A (myosin VIIA)
- ABCA4 (ATP binding cassette subfamily A member 4)
- CEP290 (centrosomal protein 290)
- CHM (CHM Rab escort protein)

Study: PMC6888000
